Organism: Homo sapiens
Source: Harmonizome dataset LINCS L1000 CMAP CRISPR Knockout Consensus Signatures
Set type: gene perturbation
Association: gene-gene associations by differential expression of gene A following perturbation of gene B
Measurement: gene expression by L1000 assay

Increased expression (249):
WDR7, COG7, RARRES1, NR4A2, CXCL8, CXCL1, CHEK2, CYP4B1, PLN, CCL20, ACTG2, KRT13, OSBPL1A, LCN2, ENC1, SAMHD1, GPM6B, PTK2, DES, FABP7, PAK1, HLA-DQA1, CNN1, AP1S2, PRKAR2B,
NUSAP1, FCGR2B, ARMCX1, TNFSF10, SELE, CXCL5, QKI, STAT3, PTGER4, FCGBP, BPIFA1, LDB3, EMX2, FOSL2, TMEM47, LITAF, MUC4, MS4A6A, WFDC2, GPR65, PLCB1, TRIB2, GALNT14, GALNT1, IRS2,
LY96, SORBS1, UVRAG, LXN, EOGT, CLCA4, TNFAIP3, CTSS, GCA, CSRP3, ADAMTS1, TXNL1, MSMB, PLA2G2A, C1orf54, SVIL, MS4A4A, WDR47, SIK1, PCOLCE2, MLF1, YPEL5, MMP10, MAP2K6, KLF9,
FOSB, TXNDC9, UGCG, LPAR6, PEA15, MYB, SNAPC1, NME5, SNX10, SLC22A4, ZNF652, SLC44A4, FAR2, TIGAR, TNFAIP2, PLAT, MAP3K8, SRGN, COPA, B3GNT2, SLC38A6, CETN2, SLC31A1, TCEAL1, MUC16,
EVI2A, NDUFAB1, ZNF394, FUT8, EREG, PADI2, DNMT3A, RTN2, SERPINB8, CSTA, GALC, COL4A5, PHACTR1, S100P, MGAM, PDE4B, CFD, NAT1, DPYSL2, BCL11A, CACNA2D3, CD86, MNAT1, TLR4, TUBA1A,
SOD2, FGL2, HBEGF, STATH, ACP3, TMOD1, PRR4, ARHGAP26, PRPF4, BCL2A1, ALOX5AP, NR4A3, GPR183, PPP3CB, DACH1, ME2, CHST1, ATP5F1C, SLC12A2, SLC35A3, SLA, SSR3, GPRC5A, DHRS9, SGMS1,
EFHC2, MED6, OTULINL, SOCS6, GATA6, MB, HIP1, MSRB2, MDH1, FCER1A, ABCA1, PLP1, TTC28, OXA1L, PUF60, CLEC4A, MMP8, MAFF, GRB2, KCNJ2, AGTR1, CXCL6, PCTP, LTF, TMEM100,
CCNB1IP1, RSL1D1, CDKN1A, IFT52, ERBB4, TGFBR2, PIK3CB, JCHAIN, OLFM4, CYBB, PLK2, MRPL48, PIP, NDUFS1, ZNF669, SLPI, RAB6A, ZEB2, KCNN3, TBC1D8, ADORA2B, CD48, CRIPT, PIGR, AKAP8,
TNFRSF11A, TSPAN1, PRKACB, PLAUR, AZI2, ATP1A2, FCHSD2, MRPS16, TOX3, TATDN2, KLHL24, DNAJB9, ACTA1, PHYH, CLDN10, ZIC1, DHTKD1, TSPAN6, TRMT2B, ZNF331, TCN1, CST7, WIF1, AMPD3, IDI1,
MS4A3, TGM2, BST1, TGFA, SPON1, KYNU, ZCCHC2, ZNF189, SERPINB2, TPM2, NEDD9, MAL, TM6SF1, LDAF1, AKR1C2, CAMLG, FABP6, COG5, DEFB1, WSB2, BABAM2, MAGEH1, RBFOX1, GYG1

Decreased expression (249):
CDC20, DNAJA3, CXCL14, NEAT1, SERPINA1, PAN2, MAP7, BGN, SIRT3, DSP, LEF1, CDCA4, RPS4Y1, MYBL1, HOPX, PLS3, SLC38A1, PNN, AHNAK, AEBP1, GAL, PCOLCE, ALB, ACADVL, MET,
NFATC3, DYNLL1, TCTA, NSUN5P1, PLXNB2, CD320, PERP, DMTF1, CLIC3, PILRB, HIP1R, APOA2, MTCL1, NPY1R, PGGHG, FGFR3, SPON2, CRISPLD2, PCDH9, MAN2C1, COMP, APOA1, HSPA1A, UBE2S, ITPR3,
AMDHD2, TGFB1, PTCH1, LPIN1, H1-10, ECM1, TWIST1, GSTM3, BAZ2A, HOXC6, LY6E, KANK1, RRAGA, MXRA8, COL10A1, PLXND1, SKIC2, XPO7, MST1, FASN, TMEM176B, TTR, LAMB1, GNG12, TXLNA,
UGT2B28, CCNA2, PNISR, CPS1, EXPH5, KRT18, PIM1, CLCN7, LUC7L, FARP1, EVA1B, RANBP6, GLDC, RHOBTB3, FBLN2, ZDHHC11, SPRR2B, APOB, CD99, MAT2A, TSC2, TACC3, LRRC15, SLC7A5, ACTN4,
FSTL1, SLCO4A1, SPOCK1, ESRP2, BLNK, ZFC3H1, ZNF281, EPS8L2, LCAT, ZNF83, KCTD7, OPHN1, CHI3L1, PRKCSH, CGA, EFHD1, PLK1, TXNIP, FOXM1, HNRNPH1, DDX17, S100A10, CSK, MXRA5, SORD,
CCL19, GRP, SPINK2, GNAS, TPD52L1, ARHGAP29, PDLIM2, JAG2, PPBP, MOXD1, RHOD, LOXL1, EHHADH, PKP1, KRT17, INTS1, PEX2, SELENOP, PIEZO1, FHIP2B, KRT6B, SCD5, PLA1A, GJA1, RRBP1,
STK25, NBEAL2, PCGF3, NUP188, DHCR24, PRRC2A, SLC39A14, ALDOA, INHBB, CLK2, YES1, MT1H, KRT16, CXCL12, MAEA, CCL21, CTSV, TENT4A, CTNND1, KMT2A, ARHGAP45, AHSG, RUFY3, ITGB5, SMARCC2,
HNRNPA2B1, DOCK9, ZNF580, ENPP1, AFP, PDGFC, PNPLA6, PAX6, IL11RA, IRS1, ARHGEF18, SEMA5A, CD151, PTPN13, CBS, MAPKAPK2, MMP9, ADGRG2, SERPINA5, JUND, SGSM2, CPT1A, BANP, HNRNPM, VARS1,
TKFC, SORL1, IGFBP5, TELO2, FUBP1, MGAT4B, ENTREP1, ARG2, CA12, CLEC11A, ZNF767P, ITIH3, TM4SF4, PAFAH1B3, DLK1, NELFA, PWWP3A, KRT8, MICALL2, TRIM28, IMPA2, PCBP2, WLS, DSG3, TNK2,
LRP8, NHERF1, CNBP, ELOVL1, RHCG, E4F1, TGFB3, SIL1, SPRR1B, DCAF15, STXBP2, DPYSL3, LMNB2, NCOA2, MAN2A1, SERPING1, TLE1, MSN, DNMT1, HMGN3, RGL2, ETS2, TBL3, TIMM22

Gene list: NCR1
natural cytotoxicity triggering receptor 1.  (NCBI Entrez Gene Database, 9437)
Link: https://ncbi.nlm.nih.gov/gene/9437
